Gene set: CPC001 PC3 24H-BRD-K81209512 (ag 494)-10.0
Species: Homo sapiens
Database: Enrichr library LINCS L1000 Chem Pert
Set type: genes differentially expressed after treatment with a drug or compound
Resource: https://clue.io/

Up-regulated or higher (12):
- CREB3L1 (cAMP responsive element binding protein 3 like 1)
- ARHGEF15 (Rho guanine nucleotide exchange factor 15)
- ADH5 (alcohol dehydrogenase 5 (class III), chi polypeptide)
- AKR1C3 (aldo-keto reductase family 1 member C3)
- ACO2 (aconitase 2)
- DOCK6 (dedicator of cytokinesis 6)
- ASPN (asporin)
- CHRNA3 (cholinergic receptor nicotinic alpha 3 subunit)
- GHR (growth hormone receptor)
- ATG9A (autophagy related 9A)
- YME1L1 (YME1 like 1 ATPase)
- CASP1 (caspase 1)

Down-regulated or lower (4):
ATF1, ATP2A3, HNRNPH3, NPM1
